Organism: Homo sapiens
Source: Harmonizome dataset CMAP Signatures of Differentially Expressed Genes for Small Molecules
Set type: small molecule perturbation
Association: gene-small molecule associations by differential expression of gene following small molecule perturbation
Measurement: gene expression by microarray

Increased expression (98):
- ODAD2 (outer dynein arm docking complex subunit 2)
- DNAJC6 (DnaJ heat shock protein family (Hsp40) member C6)
- IRF2BP1 (interferon regulatory factor 2 binding protein 1)
- PDLIM4 (PDZ and LIM domain 4)
- LMF1 (lipase maturation factor 1)
- EXOG (exo/endonuclease G)
- CYP2C9 (cytochrome P450 family 2 subfamily C member 9)
- SCN5A (sodium voltage-gated channel alpha subunit 5)
- SMURF1 (SMAD specific E3 ubiquitin protein ligase 1)
- MMP25 (matrix metallopeptidase 25)
- DCT (dopachrome tautomerase)
- ADCK2 (aarF domain containing kinase 2)
- SLAMF7 (SLAM family member 7)
- SNCA (synuclein alpha)
- MRPL44 (mitochondrial ribosomal protein L44)
- PPP1R13B (protein phosphatase 1 regulatory subunit 13B)
- DTX2 (deltex E3 ubiquitin ligase 2)
- CLEC4A (C-type lectin domain family 4 member A)
- CFAP69 (cilia and flagella associated protein 69)
- HIPK3 (homeodomain interacting protein kinase 3)
- ARHGAP44 (Rho GTPase activating protein 44)
- LIMS2 (LIM zinc finger domain containing 2)
- TTLL7 (tubulin tyrosine ligase like 7)
- PTGES2 (prostaglandin E synthase 2)
- ULBP2 (UL16 binding protein 2)
- ULK4 (unc-51 like kinase 4)
- TMT1A (thiol methyltransferase 1A)
- L3MBTL1 (L3MBTL histone methyl-lysine binding protein 1)
- CUL7 (cullin 7)
- FEZ1 (fasciculation and elongation protein zeta 1)
- MUC3A (mucin 3A, cell surface associated)
- TTLL1 (TTL family tubulin polyglutamylase complex subunit L1)
- CFAP410 (cilia and flagella associated protein 410)
- PER3 (period circadian regulator 3)
- LARGE1 (LARGE xylosyl- and glucuronyltransferase 1)
- BRS3 (bombesin receptor subtype 3)
- OSR2 (odd-skipped related transciption factor 2)
- GP5 (glycoprotein V platelet)
- NEUROD4 (neuronal differentiation 4)
- CTSZ (cathepsin Z)
- ING1 (inhibitor of growth family member 1)
- MYO1E (myosin IE)
- WRAP53 (WD repeat containing antisense to TP53)
- AP1M2 (adaptor related protein complex 1 subunit mu 2)
- RRBP1 (ribosome binding protein 1)
- FZD4 (frizzled class receptor 4)
- PLAT (plasminogen activator, tissue type)
- MED16 (mediator complex subunit 16)
- KCNQ2 (potassium voltage-gated channel subfamily Q member 2)
- LIMD1 (LIM domain containing 1)
- EIF4EBP2 (eukaryotic translation initiation factor 4E binding protein 2)
- CADM3 (cell adhesion molecule 3)
- ADARB1 (adenosine deaminase RNA specific B1)
- EXT1 (exostosin glycosyltransferase 1)
- CHRNA2 (cholinergic receptor nicotinic alpha 2 subunit)
- CNTN5 (contactin 5)
- ABTB2 (ankyrin repeat and BTB domain containing 2)
- DLX2 (distal-less homeobox 2)
- TNFRSF13B (TNF receptor superfamily member 13B)
- FGFBP1 (fibroblast growth factor binding protein 1)
- KLF12 (KLF transcription factor 12)
- CHPF (chondroitin polymerizing factor)
- NFKBIB (NFKB inhibitor beta)
- KLK13 (kallikrein related peptidase 13)
- CSNK1E (casein kinase 1 epsilon)
- CDC42 (cell division cycle 42)
- TONSL (tonsoku like, DNA repair protein)
- SLC16A4 (solute carrier family 16 member 4)
- NUP88 (nucleoporin 88)
- RUNX2 (RUNX family transcription factor 2)
- MYOZ2 (myozenin 2)
- COQ8B (coenzyme Q8B)
- ZFHX3 (zinc finger homeobox 3)
- KLF3 (KLF transcription factor 3)
- EPX (eosinophil peroxidase)
- OR12D2 (olfactory receptor family 12 subfamily D member 2)
- CPB1 (carboxypeptidase B1)
- ZER1 (zyg-11 related cell cycle regulator)
- TBX2 (T-box transcription factor 2)
- TAPT1 (transmembrane anterior posterior transformation 1)
- NNAT (neuronatin)
- PAPPA (pappalysin 1)
- SLC12A3 (solute carrier family 12 member 3)
- CDH11 (cadherin 11)
- APC (APC regulator of Wnt signaling pathway)
- NUDT18 (nudix hydrolase 18)
- FLOT1 (flotillin 1)
- HOXC11 (homeobox C11)
- TOM1 (target of myb1 membrane trafficking protein)
- ENPP4 (ectonucleotide pyrophosphatase/phosphodiesterase 4)
- KHDRBS3 (KH RNA binding domain containing, signal transduction associated 3)
- C22orf31 (chromosome 22 open reading frame 31)
- GBP1 (guanylate binding protein 1)
- ENG (endoglin)
- BCL2 (BCL2 apoptosis regulator)
- WNT16 (Wnt family member 16)
- CNOT2 (CCR4-NOT transcription complex subunit 2)
- RAB11B (RAB11B, member RAS oncogene family)

Decreased expression (98):
HRH2, CISH, DPEP2, SGCE, ZNF528, ARL15, PEX26, TAS2R10, ZNF230, SENP7, PIPOX, MBOAT2, ABCC6, TMC7, N4BP2L2-IT2, PLA2G15, MRAS, MREG, DRC9, GPATCH2L, PRR14L, STX1A, OXTR, CXXC4, TUBA4B,
DVL1, P2RY6, ABCA7, GLCE, ZCWPW1, HAAO, GATA6, ALKBH4, TMEM39B, HPSE, TRIM25, TRIM45, MCTP2, SYNC, TEC, GABRA2, CNTN1, GMEB1, EFNA3, SFT2D2, DOK3, CRY2, TEDC2, BRAF, SNAI1,
PLD3, TRPS1, PDLIM2, GNB1L, AGPAT4, CHM, SCUBE3, ZNF862, SETD1A, ERMAP, C5, MRM1, POM121, DNAJB2, B9D2, TBKBP1, RAB3A, FBXO31, PLCD1, DNMT3B, PREX2, KMT5A, IL22, CPNE7, ARHGEF10L,
PRICKLE3, PDE6H, CLCF1, SH3BGR, DNM3, MC1R, SHARPIN, AIPL1, DZANK1, FJX1, VCPIP1, ACTR3B, LATS1, MDM4, REC8, GRIP2, TMEM53, TRPV1, TRANK1, OCEL1, FOXN2, MAP3K1, CPTP

Set: rifampicin-2487
